Organism: Homo sapiens
Source: Enrichr library RNAseq Automatic GEO Signatures Human
Set type: genes differentially expressed between conditions of a GEO RNA-seq study

Up-regulated or higher (250):
FBXL2, ISG15, IGHG4, MMP19, RASA4, CNTNAP3P1, MT-ND4L, AC009487.6, PHB1P10, RP11-274J7.3, AMPD2, TRPV1, SPIB, INPP5J, EEF1A1P6, AC004813.1, MT-ND5, AC004985.12, MT-ND2, SOD3, IGFBP6, MTND2P28, CPNE7, MT-ND1, RP11-384B12.2,
FCGRT, SMPD1, ST6GALNAC6, CTD-2037K23.1, CACNA2D2, OAS1, MT-ND4, PYCR1, GSTT1, SCG3, TBC1D3L, PRSS3, RP11-119H12.1, HTRA1, ING4, CYP4F30P, WDTC1, RP11-727A23.1, TMEM171, PLPP7, SLC5A2, COL4A5, SLC39A3, MX1, RP11-12D5.6,
SHISAL1, SLC22A4, SNRPCP3, PLXNB1, RTN2, OR4A7P, PCDHB11, RP11-949J7.8, FKBP10, BGLAP, SEC31B, PLGLB1, LAMC3, CYP4F10P, SERPINI1, C12orf76, ALDH1A3, EPHB2, JUP, NBPF4, NDUFA5P8, RPL6P9, CYP4V2, FDCSP, XIRP1,
UBTFL2, CUX2, ADCK1, JARID2, MTRNR2L12, MT-CYB, ITGA10, C1orf116, KRT89P, FOXO4, HNRNPCL2, FOXD4L6, TCP11L2, PTRH1, TSGA13, HMGB1P29, DNAI2, XXYLT1, RIMBP3B, MT-ND6, TIMP1, MTND1P23, MT-ATP6, CYTH4, PLA2G4C,
MMP24OS, RP11-345J4.3, XXBAC-BPG246D15.9, MYL5, ADAMTS7, FUT6, ISG20, CD276, LCT, SYTL2, BBS1, RP11-458D21.5, IFITM1, ZNF705B, CXCL10, CTD-2528L19.4, AC104534.3, TLCD2, ABCC3, MEGF6, GBP2, TSTD1, VTI1BP3, MTRNR2L8, PROS1,
CRELD1, MR1, MTND4P12, GDPD1, AC116050.1, CAPS, NMNAT1P3, PDCD6IPP2, DNM1P47, CMKLR2, RP11-673C5.1, ABHD14B, PITPNM2, HLA-B, AKR1B1P1, ARHGEF37, OR4K4P, HSPG2, GJB2, AC005517.3, BCLAF1P2, ELFN1, NEFH, NPEPL1, SLX1A,
SKA2P1, EXD3, TUBB8P5, CPT2, SYT12, AC138517.6, DNPH1, SRPX2, LMBR1L, PRAMEF30P, SPOCD1, TMEM129, CYP2C18, ARSG, CYP11B2, SAA3P, HS3ST2, CYP3A7, PRDM7, MAGED4, CXCL11, IFI27L1, SPATA31D3, ICA1, AC074141.1,
AC003002.6, IRF9, AC004076.9, SLC35E2B, SLC39A13, GALNT5, KLHL41, DHRS12, STARD10, AZGP1, CYBA, BMS1P9, MAPK8IP3, DACT3, LHPP, RP11-69L16.6, SCUBE2, FOLR2, ALDH8A1, TBC1D16, MT-CO2, VSTM2L, RP11-386I14.3, TNC, HOXA11,
LINC02914, RP11-216L13.17, SUMO1P4, DRD5P1, IFI27, CFB, OR2T35, CPE, MTATP6P1, ABCA3, RP4-613B23.5, ERBB3, TMEM254, OR5BE1P, SIRT4, IFITM10, SLC15A3, OR11H2, GALNT9, ITGA5, HLA-F, COL4A6, ANGPTL2, MTRNR2L1, LAMC2,
SCN8A, EPSTI1, CX3CL1, CTD-3092A11.1, BMP1, TLR5, STAG3L1, RP11-514O12.4, ZNF540, ARFRP1, PORCN, COL6A2, TMEM35B, RGS20, NRSN1, IDO1, ATP7B, CPA4, SATB1, HLA-C, SHROOM4, OR2B6, NDUFB4P11, ENDOV, PLAT

Down-regulated or lower (250):
E2F1 GCLM HPS5 CGAS MELK NOC3L METTL4 H2AC13 BROX PLEKHA3 POLA1 POLR3G CENPE CXCL8 CDC6 H2BC13 HMGB1P5 CCNG1 RAD51AP1 SQSTM1 DBF4 KLHL23 CCNA1 TMTC3 CHST11
ZNF367 DDIT3 RFC3 RFC4 U2SURP NUP58 H2BP2 BIRC5 RP11-974F13.5 SLC7A1 MYBL1 RBL1 FAM204A H4C8 RP11-463D19.2 MIGA1 CACYBP DNAJB14 CA2 TGFA NAMPTP1 H2BC4 ZNRF2 PIMREG DEPDC1
SNX2 GINS1 TAX1BP3 PER3 CENPQ IPO8 CCDC15 TUBB2BP1 APAF1 TIMP3 AURKA BCAT1 DIAPH3 SLC30A1 C5orf34 USP1 CFL2 CENPA PTBP3 DNAJC22 DARS2 ERCC6L BLM TGFBR1 CYB5B
MCM2 DCP2 RPSAP48 RP11-572P18.1 HMGN1 RP11-443P15.2 TRIM16L ACADM SLC20A1 TMPO FANCI CENPH RP11-321N4.5 LYSET ANKRD1 RNF138 URI1 ZNF699 H3C12 SPOPL PCLAF SAP30 TIPIN MAPK6 NQO1
BORA SHLD2 ERI1 PARPBP SCCPDH MCM3 HMGA2 GNB4 RAD50 SRXN1 AC023283.1 OSGIN2 FAABTP SAA2 ZNF724 H3C1 SAE1 TAF5 MYO1B USP37 BARD1 WDR76 PTGR1 NUP160 BUB1
TAF9 FAM81A NEMP1 FAM76B ZCCHC17 EGF G3BP2 OR2T2 OR11H1 CLGN ERAP1 GLE1 RFC1 ME1 SERBP1 MCM10 KIF20A C4orf46 PIR PMS1 PTP4A1 KIF4A DNAJC8 UQCRFS1P1 CDC7
ARHGAP19 RECQL PSMC3IP TTK RP11-321E2.7 KIF11 RRM1 KCTD9 HELLS TOP2A RWDD4P2 SLC7A11 MAD2L1 ARMC1 SPANXB1 KIF20B NEK2 ATAD2 UBE2SP1 FOS DLD CDK1 PPP2R2A PRIM1 KIF14
CCNE2 PSAT1 LRRC58 C1orf52 FGF23 C9orf40 CKAP2 RWDD4 MRPL1 SMNDC1 TROAP CENPN NEIL3 ACAT2 DCLRE1B FAM111B TMED7-TICAM2 WDHD1 LRP12 CDCA7 MSH6 DRC10 SP140 FTL UBA3
NCAPG NUP35 NAMPT PTTG1 H2BC11 HYCC1 DLGAP5 MZT1 USP40 C12orf75 DIPK2A DPYSL2 MCM6 PRC1 AKR1C3 RAP2A RP11-108K14.8 SMC4 USP10 CENPU ATG16L1 SHCBP1 GUF1 MRPL19 SAPCD2
PCNA YAP1 USPL1 EPDR1 CLTA NUF2 FOXD4L3 DONSON SELENOS ING2 HAUS1 GINS2 PBK CTD-2410N18.5 EGR1 H4C16 CENPP QSER1 ESCO2 H2BC5 FAM111A INSIG1 SPCS3 CEP97 PSIP1

Gene list: Total Sirna-Mediated Srsf1 Knockdown GSE130868 1
Study: GSE130868
